Organism: Homo sapiens
Source: Harmonizome dataset LINCS L1000 CMAP Chemical Perturbation Consensus Signatures
Set type: small molecule perturbation
Association: gene-small molecule associations by differential expression of gene following small molecule perturbation
Measurement: gene expression by L1000 assay

Increased expression (177):
NFKBIE, IER5, DDIT4, AKR1C1, AKR1C2, ACVR1, FOSL1, DKK1, XBP1, STC2, HSPA6, SDF2L1, IL2, EMP1, RPL36AL, MANF, SERTAD3, TRIB3, GMPPA, WIF1, MCOLN3, HERPUD1, EIF4EBP1, IL5RA, PTGS2,
HSPA5, SLC43A3, MREG, CYB5R1, GABRP, CRELD2, UBFD1, TCHH, TM4SF4, SERTAD2, HTRA2, PRNP, IL27RA, RIPOR1, TMEM208, DPM2, PFDN2, PPP1R15A, MB, PRDM13, DNASE1L1, ATP6V0A4, AHR, DNAJC10, SERPINE2,
VPS37B, MSX1, FDFT1, PLK3, TSC22D3, THBS3, TWIST1, UPP1, PTGES, VIM, NPPC, RGS10, PCK2, POPDC3, CD55, HLA-DMA, LTBR, RPL3L, PDIA4, CHRNA9, PDK3, CFH, LARP6, KHNYN, PLA2G4A,
G6PD, TGFBI, SHMT2, TFG, MARK2, CD52, ZNF343, CRIP1, VEGFD, ARHGEF2, PDXK, PGCKA1, FSTL4, TFPI, PTPN14, AKR1C3, BDNF, DUSP5, ACSL3, CYP1B1, SPRY1, C4BPA, ARMCX3, MIA, TIMM23,
TCP11L1, STK16, ABCA12, PLCB1, AGR2, FCMR, STAMBP, PAPSS1, DSE, MPV17, CST6, ADAM8, TMEM185B, ABCC3, AZGP1, ITGA10, EMP3, SERPINA3, KDM6B, DUSP2, SDC4, BAG3, ATP6V0B, LIF, FN1,
CARS1, TOMM34, ST6GALNAC4, CBS, SLC6A9, ULBP1, SH3BGRL3, RELB, ZNF79, LGALSL, B4GALT1, CALU, PPIB, DLX4, MYOZ1, IARS1, MYO1B, WFDC2, GPRC5B, MOCOS, CSTB, KYNU, RGS20, DOCK5, HK1,
TMEM40, ADGRG2, FKBP11, PDIA2, SH3BGR, MLPH, NFKB2, WDR45, C4BPB, DAP, F5, IL4, IQCK, GNPDA1, PTK6, MCPH1, TPBG, HS3ST1, KLF3, SMOX, DIO2, ZNF593, TUSC3, DLX6, RRP7A,
GNA15, UGP2

Decreased expression (217):
TOP2A CEP43 AURKA CCNF KIF15 NDC80 NOX1 PPP1R12A ATP5F1A RAB22A FEM1B AOAH LMNB1 NCAPG2 GIPC2 KIF20A SMARCE1 MSH6 CENPF BUB1 GAL3ST4 CKAP2 NYX MYLK CYRIA
SLC17A6 RPRM BLM TMEM35A KPNA2 KIF11 KIF20B MSL1 ADCYAP1 AFG3L2 RRM2 GSPT2 NDN KHDRBS3 KIFC1 ADGRL2 CRHR1 GTSE1 PRKAR2A TARDBP TROAP TBK1 KIF18B ARHGAP11A GPSM2
CSDC2 UNG PPP2R2B SYNRG MATK VPS33A STMN2 VAMP1 PGLYRP1 CENPE LIMK2 STIL PRC1 GINS3 WT1 RNASEL CDK12 E2F8 KIF2C TDRD7 KCNN2 PRUNE2 PIN1 KHK MNDA
VDAC2 CEBPD TCEAL2 UGT2A3 TUBB4B CLTCL1 NOL11 SATB1 RGN POLQ SREK1IP1 KIF23 ARVCF VTI1B DMXL1 NUSAP1 OBI1 CKAP5 SRSF5 GSTM4 SPAG5 NDRG3 NR1I2 PARP8 IAPP
ARHGAP44 CEP55 CCHCR1 SENP5 PLEK GBP1 C2CD5 CERK PSMD3 LMOD1 SLAMF8 KDM1A UQCRB TAF4 PLSCR4 GPR153 SKP2 ELAVL3 ARMC8 ANGPTL4 CCND1 TAF5L MOGAT2 MSRA MEIS2
CD177 RECQL4 MRPL4 NSUN5P1 FASLG RNF128 ASPM VENTX MCF2 SNAP91 MOB1A DHFR DICER1 NXF3 ANKRD46 SPDL1 TPX2 CDCA8 C2 C2orf68 CSTF3 RTF1 SUZ12 XKR8 PSRC1
TASOR NF1 TLN2 DIRAS3 MAN1A2 CCDC81 SACM1L ASF1B TSPAN12 FEN1 PIK3CG PSME1 BPTF GIPR CPSF4 CREBL2 MVB12B CHAF1A ATP10B MUC3A TRIM37 CST7 NHLH2 HAO2 ZNF204P
PAIP2B CDC7 FZD4 CRKL TRHDE ATXN7L3B GOLGA8H PBRM1 EIF4ENIF1 RNF122 ZNF146 GOLGA8A TM7SF3 ZNF302 RNASE3 SH3GL2 CLPX PTPRO DALRD3 APOL2 AKAP10 XPNPEP2 ENTREP2 PCP4 MTMR9
ESPL1 ATP5F1B PAXBP1 ORC1 TBC1D29P NEUROD6 TWF1 INTS8 PLCL2 ACTG2 CADPS FCER1G M6PR SUPT16H POLG LSM14A POLD3

Set: BRD-K56024344
